Organism: Homo sapiens
Source: Harmonizome dataset RummaGEO Gene Perturbation Signatures
Set type: gene perturbation
Association: gene-gene perturbation associations by differential expression of genes across RNA-seq samples from NCBI GEO
Measurement: gene expression by RNA-seq

Increased expression (1163):
AAR2, ABCA7, ABCB8, ABCE1, ABCF2, ABHD12, ABHD12B, ABHD17A, ABHD18, ABHD4, ACAP2, ACO2, ACSS1, ADA, ADAP1, ADCK1, ADHFE1, ADM, AEN, AFTPH, AGAP3, AGK, AIFM2, AIMP2, AKAP11,
AKAP8L, AKAP9, AKIP1, AKR1B1, AKR1C1, AKT1S1, ALAS1, ALDH16A1, ALDH4A1, ALG11, ALKBH3, AMMECR1L, AMOTL1, AMPD3, ANKEF1, ANKRD30B, ANKRD42, ANKRD49, ANO8, ANXA4, ANXA6, ANXA7, AP1S1, AP2A1, AP2A2,
AP3B2, AP3S1, AP3S2, AP4B1, AP4M1, APBA3, APIP, APLP2, AQP9, ARAP1, ARCN1, ARFGAP1, ARFGAP2, ARFGEF2, ARFIP2, ARFRP1, ARG2, ARHGAP1, ARHGEF12, ARHGEF18, ARHGEF25, ARHGEF5, ARL10, ARL14EP, AS3MT,
ASF1A, ASIC1, ASL, ATF3, ATG12, ATG4B, ATG4D, ATP13A3, ATP5F1E, ATP6V0E2, ATP6V1F, AURKAIP1, B3GALNT1, B3GNT8, B4GALNT1, BACE1, BAMBI, BAX, BBC3, BCAT2, BCDIN3D, BCL11B, BEND6, BET1L, BFAR,
BIVM, BKGD, BLOC1S2, BLVRB, BMP2, BNIP1, BORCS8, BRD2, BRF2, BSCL2, BTBD10, BTBD19, BTG2, BTN2A1, BUD23, BUD31, C11orf58, C19orf25, C19orf33, C21orf91, C2CD2L, C2CD3, C4orf33, C9orf72, CA5B,
CABLES2, CACNB1, CALB1, CALR, CAMLG, CANX, CAPN1, CAPNS1, CARD8, CARS2, CASP4, CBLL1, CBY3, CC2D1A, CCDC126, CCDC186, CCDC82, CCDC9, CCDC90B, CCN2, CCND2, CCNJ, CCNP, CCT6A, CD1D,
CD320, CD40, CD70, CDADC1, CDC16, CDC42EP2, CDC50B, CDH10, CDH26, CDH4, CDK20, CDK2AP2, CDK5R2, CDK5RAP1, CDK8, CDKL2, CDKN2AIP, CDPF1, CDSN, CEACAM1, CEACAM5, CELF2, CELF4, CEP104, CEP164,
CEP44, CEP57, CEP72, CGREF1, CHAC1, CHFR, CHID1, CHLSN, CHMP4B, CHMP4C, CHORDC1, CHPF2, CIC, CIRBP, CITED2, CLN8, CLPB, CLPP, CNKSR1, CNNM4, CNPPD1, COCH, COG3, COG6, COL17A1,
COL21A1, COL27A1, COL8A2, COPB1, COPS6, CORO1A, CORO1B, COX19, CPLANE2, CPM, CPSF4, CPT1A, CRB3, CREB3L2, CREB3L4, CREBBP, CRELD1, CRELD2, CRNKL1, CRY2, CRYBA1, CSMD3, CSNK2A2, CTR9, CTSF,
CTTN, CUX1, CYB561, CYCS, CYFIP2, CYP2R1, CYP4F12, CYP4F2, CYP51A1, CYS1, CYTH3, DBNDD2, DBNL, DCPS, DCTD, DCTN2, DCTN4, DCTN5, DCUN1D2, DDB2, DDIT3, DDX27, DDX56, DDX60L, DEFB103A,
DEFB103B, DENND2D, DENND4A, DESI2, DGKE, DGKG, DHPS, DHRS7, DHX34, DIDO1, DIS3, DLG1, DLGAP3, DMAC2, DMWD, DNAJB11, DNAJC15, DNAJC3, DNM2, DNPEP, DNTTIP1, DOK6, DPAGT1, DPEP1, DPH3,
DPM1, DPP3, DPP9, DPY19L3, DPYSL4, DQX1, DSN1, DTD1, DTX3, DUOX1, DUS3L, DUSP12, DUSP14, DUSP8, DYNC1I1, DYNC2H1, DYNLRB1, DYRK1B, DYSF, ECH1, EDA2R, EDEM2, EEF1G, EEF2, EHBP1L1,
EIF1AD, EIF3B, EIF3F, EIF3G, EIF3K, EIF3M, EIF4H, EIF5, EIF6, ELOVL1, ELP4, EME2, EML2, ENDOU, ENTR1, EPB41L3, EPGN, EPM2AIP1, EPS8L2, ERGIC3, ESD, ESRRA, ETHE1, EXOSC8, EXPH5,
EXT2, FADS2, FAM168A, FAM219A, FAM86B1, FAM89B, FANCF, FAR1, FASTK, FAT1, FBXL12, FBXL3, FBXO2, FBXO22, FBXO45, FBXW9, FCHSD1, FDXR, FEM1C, FGFR1, FITM2, FKBP14, FKBP9, FKRP, FOSL1,
FOXRED1, FRG1, FTL, FUCA1, FUT1, FYRD1, FYTTD1, GABARAPL1, GABRP, GALNT10, GALNT12, GANAB, GASK1B, GATAD1, GATD1, GCC1, GCLM, GDF11, GDF15, GET4, GFRAL, GGT7, GLTP, GLYAT, GMEB2,
GNAS, GNAT2, GNB2, GOSR2, GPALPP1, GPNMB, GPR176, GPR22, GPR63, GRIN2D, GRPEL2, GRTP1, GSR, GSTK1, GSTP1, GSTT2, GTF2B, GTF2F1, GTF2F2, GTF2H1, GTSF1, GYS1, GZF1, H4C15, HAPSTR1,
HARBI1, HELZ2, HERPUD1, HHLA1, HKDC1, HLA-DOB, HLA-E, HM13, HMBS, HNRNPUL1, HOPX, HRNR, HS6ST2, HSD17B12, HSDL2, HSP90B1, HSPA5, HTATIP2, HUS1, HYCC1, HYOU1, ICAM4, IDH3B, IER2, IFRD1,
IFT46, IFT88, IGDCC4, IGF2BP3, IGFBP6, IL18, IL36R, IL36RN, ILK, IMMP1L, ING3, INHBE, INO80, INPP5D, INSYN2B, INTS1, INTS4, IPO13, IPO5, IQCE, IRAK4, IRGQ, ISYNA1, ITGA8, ITM2B,
ITPKC, JDP2, JOSD2, JUN, JUND, KANSL3, KAT14, KAT5, KAT8, KCNAB2, KCNK6, KCNQ3, KCTD5, KCTD7, KDELR1, KDELR2, KDM2A, KDM4A, KDM6B, KDM7A, KEAP1, KEL, KHNYN, KIF16B, KIF3B,
KIR2DL5B, KLC3, KLF3, KLF5, KLHDC10, KMT5B, KRT27, KRT37, KRT4, LACC1, LAMA5, LANCL2, LCE1A, LCE1B, LCE1E, LDHD, LENG1, LENG9, LGMN, LIMCH1, LIN37, LMCD1, LMF1, LMO2, LMX1B,
LNX2, LPAR5, LRCH4, LRFN3, LRIF1, LRP8, LRRC3, LRRC61, LRRC71, LRRK1, LRWD1, LSM14A, LSM7, LSM8, LTBP4, LTO1, LYL1, MACO1, MACROD1, MAFG, MAFK, MAN2B1, MANBAL, MANF, MAP2K7,
MAP3K10, MAP3K11, MAP3K7, MAP4K2, MARCHF4, MAT1A, MAU2, MED16, MED25, MED29, MEST, MFSD8, MGMT, MICAL1, MICU2, MIMS2, MINDY2, MIOS, MIS12, MKNK1, MLLT1, MLLT11, MMP1, MMP3, MOAP1,
MOSPD3, MPZL2, MPZL3, MRPL21, MRPS33, MSANTD2, MSTO1, MTCH2, MTG1, MTG2, MTIF3, MTMR1, MTPN, MTRFR, MTX3, MUC19, MUS81, MUSK, MVD, MXD1, MYBPHL, MYD88, MYDGF, MYO9B, MYRF,
NAA20, NAAA, NADSYN1, NAMPT, NAP1L3, NAP1L5, NAPSA, NAT10, NAT8, NAXD, NBPF3, NCBP2, NDFIP2, NDRG3, NDUFAF5, NDUFV1, NECAB3, NEIL3, NFE2L3, NFIX, NFKBIB, NHERF1, NHLH2, NKAPD1, NLE1,
NLRP2B, NOAZFP, NOL3, NOP53, NOTCH1, NPEPL1, NPL, NPM2, NPR1, NQO1, NR1D2, NR4A1, NRIP3, NSUN5, NT5C3A, NUCB1, NUCB2, NUDT15, NUDT22, NUMBL, NXF1, NXF3, OAS3, OGDH, OPA3,
ORC5, OS9, OSBP, OSBPL3, OSER1, OSGIN1, P3H2, P4HB, PANK2, PANX2, PARVA, PAX8, PCBP4, PCMTD2, PCP2, PCYT1A, PDCD5, PDIA4, PDRG1, PDZD2, PEAR1, PEPD, PEX16, PGF, PGGHG,
PHF1, PHF14, PICALM, PIDD1, PIGA, PIGT, PIGU, PIK3C2A, PIR, PISD, PITPNC1, PITPNM1, PKN1, PLAA, PLCD3, PLCE1, PLCH2, PLCXD2, PLEKHJ1, PLOD3, PLPP2, PLPPR2, PLRG1, PLSCR1, PMAIP1,
PMPCB, PMS2, PNKP, PNMA8A, PNPLA6, PNPLA8, PNRC1, PODXL2, POGLUT2, POGLUT3, POLD2, POLH, POLM, POLR1D, POM121, POM121C, PORCN, PPARG, PPDPF, PPM1F, PPM1K, PPP1CA, PPP1R12C, PPP1R3C, PPP2R1A,
PPP2R5B, PRAP1, PRDM14, PRDM4, PRDM5, PREB, PRKAB1, PRKCSH, PRKRIP1, PROCR, PROSER1, PROSER3, PROX2, PRPF6, PRSS21, PSG8, PSMA1, PSMA2, PSMC2, PSMC4, PSMD13, PSMD3, PSMD8, PSMF1, PSPN,
PTDSS2, PTGS2, PTOV1, PTPN18, PTPRC, PURB, PUS3, PYGL, QPCTL, QTRT1, RAB11FIP4, RAB22A, RAB33B, RAB5IF, RAB6A, RABAC1, RABGAP1L, RABGEF1, RABGGTB, RAD9A, RALGAPB, RALY, RAP1GAP2, RB1, RBAK-RBAKDN,
RBM28, RBM44, RBM48, RBM7, RCBTB1, RELA, RELT, REX1BD, REXO2, RFXANK, RFXAP, RGS11, RGS12, RGS16, RHBDD2, RHEB, RHOD, RHOQ, RINT1, RIOK3, RNASE1, RNASE7, RNASEH1, RNASEH2C, RNF103-CHMP3,
RNF114, RNF6, ROBO3, RP9, RPL13A, RPL18, RPL18A, RPL21, RPL27A, RPL28, RPL36, RPLP2, RPN2, RPRD1B, RPS13, RPS16, RPS19, RPS25, RPS27L, RPS28, RPS3, RPS3A, RPS5, RPS6KB2, RPS9,
RPTN, RPUSD4, RRM2B, RTCA, RTF2, RTN3, RUBCN, SAE1, SAMD4B, SAMD9L, SAMHD1, SARS2, SBDS, SC5D, SCGB3A2, SCN3B, SCRIB, SCRN1, SDF2L1, SDHD, SEC23B, SEL1L, SELENOH, SELENOK, SEMA3E,
SENP5, SEPTIN7, SERGEF, SERPINB2, SERPINH1, SESN2, SETD7, SF3B2, SGTB, SH2D3A, SIK2, SIKE1, SIN3B, SIPA1L3, SIRAL2, SIRT2, SIRT6, SLAMF7, SLC13A3, SLC16A11, SLC16A13, SLC16A7, SLC1A5, SLC22A14, SLC22A4,
SLC22A5, SLC25A21, SLC35B1, SLC35C1, SLC35E1, SLC37A3, SLC37A4, SLC38A6, SLC47A1, SLC48A1, SLC6A11, SLC6A6, SLC7A8, SLCO1B1, SLCO1B3, SLCO1B3-SLCO1B7, SLCO1C1, SLCO4A1, SMG9, SMIM7, SMURF1, SNRPB2, SNX22, SNX5, SOAT1,
SOX10, SP6, SPART, SPATA18, SPATA2, SPCS3, SPDYE2B, SPESP1, SPHK2, SPMIP4, SPMIP6, SPRR2A, SPRR2B, SPRYD7, SPTY2D1, SRPRA, SRSF8, SRXN1, SS18L1, SSBP4, SSR2, STC2, STK17A, STK31, STK4,
STK40, STRIP2, STRN4, STT3A, STX16, STX3, STXBP2, SUCLA2, SUGT1, SUPT20H, SUPT5H, SYN3, SYT5, SYVN1, TAF10, TALDO1, TAX1BP1, TBC1D1, TBC1D20, TBC1D30, TCN2, TCP11L1, TECPR1, TECR, TENM4,
TEX12, TFCP2, TFE3, TGDS, THAP12, THAP5, THG1L, TIGAR, TIMM44, TIMM50, TLR2, TM7SF2, TM7SF3, TM9SF2, TM9SF4, TMBIM1, TMCO4, TMED4, TMEM126A, TMEM140, TMEM144, TMEM150A, TMEM154, TMEM160, TMEM161A,
TMEM167B, TMEM170A, TMEM184C, TMEM185B, TMEM192, TMEM230, TMEM243, TMEM259, TMEM40, TMEM41B, TMEM79, TMEM8B, TMIE, TMPRSS15, TMX4, TNFRSF10B, TNFRSF10C, TNFRSF10D, TNFRSF14, TNFSF9, TOB1, TOLLIP, TOM1, TP53, TP53INP1,
TP53INP2, TPCN2, TPD52L2, TPGS1, TPT1, TRA2A, TRAF6, TRIM2, TRIM26, TRIM3, TRIM4, TRIM44, TRIM5, TRIM56, TRIM63, TRIM68, TRIP6, TRPT1, TSC22D1, TSHZ2, TSTD1, TSTD2, TTC12, TUBE1, TXNL1,
TXNL4B, TXNRD1, UBA52, UBAC2, UBC, UBE2D4, UBE2M, UBE2Z, UBOX5, UBXN4, UCHL1, UCHL3, UFM1, UGDH, UNC13D, UNKL, UPF1, UPP1, UQCC1, UQCC3, URGCP-MRPS24, URI1, USP35, USP38, USP47,
VANGL2, VAPB, VDAC2, VPS16, VPS26B, VPS36, VPS37C, VRK3, WASL, WDR83, WFDC2, WHAMM, WIZ, XAB2, XBP1, XPA, XPC, XRCC1, XRN2, YIF1A, YKT6, YTHDF1, ZAR1L, ZBTB21, ZBTB43,
ZCCHC3, ZCCHC8, ZDHHC13, ZDHHC5, ZFAND2B, ZFHX2, ZFP30, ZFP36, ZFP69B, ZFPL1, ZFPM1, ZIM3, ZKSCAN1, ZKSCAN2, ZKSCAN5, ZKSCAN8, ZMIZ2, ZMYM5, ZNF101, ZNF133, ZNF134, ZNF136, ZNF140, ZNF165, ZNF175,
ZNF184, ZNF195, ZNF197, ZNF212, ZNF219, ZNF22, ZNF222, ZNF227, ZNF239, ZNF254, ZNF256, ZNF266, ZNF28, ZNF282, ZNF3, ZNF300, ZNF302, ZNF304, ZNF317, ZNF324, ZNF335, ZNF337, ZNF354A, ZNF358, ZNF383,
ZNF394, ZNF416, ZNF419, ZNF425, ZNF426, ZNF428, ZNF44, ZNF441, ZNF446, ZNF449, ZNF460, ZNF473, ZNF480, ZNF485, ZNF490, ZNF507, ZNF525, ZNF529, ZNF530, ZNF550, ZNF561, ZNF562, ZNF581, ZNF587, ZNF600,
ZNF613, ZNF616, ZNF630, ZNF655, ZNF701, ZNF736, ZNF738, ZNF746, ZNF749, ZNF75A, ZNF761, ZNF765, ZNF773, ZNF776, ZNF777, ZNF780B, ZNF783, ZNF787, ZNF79, ZNF791, ZNF800, ZNF805, ZNF808, ZNF814, ZNF816,
ZNF823, ZNF845, ZNF846, ZNF862, ZNF92, ZNHIT1, ZNRD2, ZPR1, ZSCAN16, ZSCAN21, ZSCAN29, ZW10, ZXDC

Decreased expression (1312):
GNG12, G3BP1, XTBD1, SMCR8, CAPN8, MTBP, SIX4, CADPS2, ADO, AGTRAP, FZD8, STRADB, FAM222B, ADGRA3, WNK2, SYNCRIP, LTBP3, NUP153, MCAM, PCDH7, IL1B, TNS4, PUM3, SEZ6L2, HPCAL1,
BAG5, MYO1D, PDLIM4, TIMP1, MPP3, TBC1D8, SLC35B3, EIF3H, AARD, SRBD1, BASP1, CACUL1, MYO1E, IL18R1, ASPH, APRT, ETNK2, BRWD1, WBP11, IFFO2, SLC39A6, DAZAP2, CCDC149, RCOR1, FAM8A1,
KCTD1, CD9, BCOR, NTAQ1, CDH19, WRNIP1, UTP15, CLEC1B, SLX9, STXBP5, HIF1A, RRAD, PXDN, BOC, L1CAM, EMC2, APBB2, DIP2B, UBE2N, PARD3B, BIRC6, PPP4R1, SH3BGRL, OBSL1, RNF44,
B4GALT1, SLK, LGALS12, NFIB, GBP1, SRPK1, CALM2, GFOD1, IRX3, WASF3, AFAP1L2, ZNF695, LITAF, SLC12A6, PPARGC1A, AUTS2, BTBD9, GPRC5C, WDR44, RPP40, SAMD1, TFPI, SVIL, KDM5B, PPP1CB,
SNRPD2, TULP4, BBX, HSBP1L1, PHF23, ADAM9, E2F3, ABCG2, MYL12B, TET1, RERG, BCR, WDR82, RALGPS2, AKAP13, FAM110B, AGPAT2, RTL10, GIGYF2, GRB14, ATG16L1, PM20D1, ECT2, HERC2, CMSS1,
CAMKK2, THRAP3, PRKCH, NLGN4X, AREL1, WWTR1, GUCY1A1, GCNT2, DDX24, DROSHA, FURIN, PLEKHA7, THEMIS2, ADH7, MYO10, PUF60, EXOC2, TOP2A, PTEN, TMEM51, ACSL4, SHARPIN, RHOA, DPYSL2, CUEDC2,
PTGER4, LAP3, GRSF1, RAD54L2, NUDCD1, CMTM6, MARCKS, CCDC51, SLC66A2, KIAA1671, TUT4, TSFM, ALDH1A3, ZC3H7B, MORF4L2, PRKAR2B, RBBP5, FGD1, PDGFD, MOK, CES1, TBC1D14, TOP2B, XPR1, CSRNP3,
SLC75A1, BCAR3, PRKAA2, TMEM127, SYNGAP1, STAC, RAB26, PTPN14, TM2D1, FUBP3, ZMYM2, VGLL3, ART5, TACC3, SNAI2, ZBTB18, MRC2, ERCC6, KIF13B, VDAC1, EEF1E1, ARAP2, SATB1, HERC4, PHF13,
PLXNA1, H3-3B, CNKSR3, ASAP1, SPTBN1, EXT1, ICAM1, AGPAT3, ZNF318, DHTKD1, ZNF652, EEF1AKMT3, KDF1, PAK1IP1, RELL1, PSIP1, PLAGL2, KIAA2013, INTS7, PSMD6, MEFV, COL6A1, PPIH, MIS18BP1, ACACA,
NSUN2, AK4, FOXP1, SACK1H, WT1, PMPCA, SYNC, SERPINE1, RANBP6, COG4, POLR2A, PDCD10, CBFB, HMGA2, ANKRD63, KIF14, IFNLR1, MAP3K4, PIF1, MRPL33, BLOC1S4, PTPRD, LYAR, LAMP2, MAPKAPK2,
BICC1, ACOX3, SPRY2, PCDHA6, FOXK2, SPINT1, PRRC2A, SPAG5, APP, DUSP10, LRIG1, GJB3, MYEF2, CBX1, KHDRBS3, NONO, HMMR, LRPAP1, FLOT2, TANC1, TRIO, MAPK3, MAPKAP1, USP22, ATL2,
ARL6IP1, GPR27, RTKN2, TMT1B, TPM1, COX16, AP4E1, MPHOSPH6, SIMC1, ACOT2, FANCD2, ONECUT3, RORC, SLC6A4, TAPT1, HR, NHSL1, SLC9A7, EVC, CTDSP2, BECN1, STK17B, NECTIN3, PFDN1, ETF1,
CNTNAP3B, GPC4, CEMIP, ARF6, ACTL6A, EXOC6, HNRNPU, SPTSSA, CAB39, CSF1R, CDK1, PAIP2B, ZNF813, CNST, UTP23, HAUS3, HNRNPH3, BMPR1B, ITGA5, EBAG9, EHBP1, NFKB1, XRCC4, ADSS2, ZNF395,
ARSK, NEK6, ARHGAP44, ADD1, RC3H2, CTBP2, RASL11B, SLITRK5, TRABD2A, TOMM6, DOP1B, MRPL36, TCEAL9, FBLN1, MESD, MPO, ZBTB7B, FOXI1, ATP5PD, LURAP1, GPSM2, HOOK1, ANAPC5, CLSTN1, NME8,
PYCR3, LINGO2, MCM3AP, CD58, CDH2, NOP14, PARN, ANGPTL4, ISCA1, BPHL, CXCL5, AFG2B, ERO1A, ATG10, MFSD2A, CXXC5, FAM20B, RIPOR2, KCNS3, ZNF506, PDE4A, UBL7, TAOK1, IQGAP2, REEP5,
ARHGAP39, RECQL4, RIOK1, APOBEC3B, DUSP6, KCNMB4, LUZP1, ATP6V1H, ELP2, SLC26A2, ABCC1, PPP2R5C, KCNIP3, HPS4, NACC2, CDH15, IRX2, PLOD1, CD24, SNRNP200, KAT6A, HEY1, MAPK6, POMGNT1, SUN2,
FANCA, FGFRL1, ABI1, MAP3K9, MTM1, ACVR1B, HIF1AN, GART, HMGN1, MDC1, FOXC1, PIP4K2A, STX6, CSTF2T, ANTXR2, UGGT1, MAP3K14, SLITRK6, ADD3, SEMA4C, STOM, ARPC3, PSEN2, TMEM237, TTL,
MFAP2, BUB1B-PAK6, GPBP1L1, CCR5AS, PRR20G, MBOAT1, RASSF9, STN1, CHST7, FMR1, WDTC1, PIK3CB, RPS6KC1, CDKAL1, AFAP1, DENND5B, GOLGA1, GRPEL1, TNIP2, MAP4, CDCA4, METTL6, BHLHE41, H2AZ1, CYP4X1,
URB2, SLC16A3, PDE10A, SUMF1, SYT14, FAM193A, APTX, LETM1, URB1, TXNDC5, BCAM, TMSB10, MCMBP, LIFR, EPN2, EVA1A, UBR5, TEX10, IER5L, SFRP1, PARD3, PPP1R42, RHOBTB1, TPST1, MED13L,
TBX2, PLAU, UTP6, BOD1L1, SKIC8, IL31RA, SMAD3, TBC1D9B, HSD17B2, RBIS, RNF220, SSH2, FYCO1, ERBIN, GRAMD2B, UBAP2, FRYL, PFKFB4, MED24, TSPAN6, SOX15, MARCKSL1, TRMT10C, SIPA1L1, CHSY3,
PRKG1, SH3TC1, RUMY1, TUBD1, SMARCC1, SEC23IP, NSMCE1, DEPDC1, DPYSL3, SLC45A1, HNRNPH2, NUP210, UBE2F, CBX5, TBL1XR1, RHOBTB2, RAB7B, QDPR, HYAL2, GPR85, SH3PXD2B, SOX9, GABRA2, LGALS1, TP73,
NUP88, SLC20A1, CARD16, RNF187, AOC1, TMEM64, UNC5D, TMPRSS4, TSPAN12, CPLX3, RNF144B, BRI3BP, PCNT, BAZ1A, INAVA, ELFN2, CARD19, TNRC6A, ROBO1, SNCG, MTHFD1, ZBTB1, PPP2R3A, DOK7, KCTD3,
GALNT2, CTNNBIP1, FMNL3, HNRNPA0, DZIP1L, MUL1, MANEAL, DEGS1, SIPA1, DPYD, MSL1, ABHD5, IL4R, TARBP1, RREB1, KDM1A, GFUS, JPT1, LDLR, IRF6, INTS14, COPS8, PINX1, GPR17, PTK2,
LPCAT4, NUTM1, CD109, CTBP1, NOTCH2, VCL, TLCD3A, CLASP1, HSPA4, PBX1, XRCC5, MINPP1, RAPGEF6, NEURL1B, HEATR6, GNAQ, RNF217, SDCCAG8, CTNNA1, CHD1, BEX3, TMEM129, UCN2, CTSB, PRDM8,
MBTPS2, DUSP7, TBC1D19, ROS1, BCL3, MTFR1, SRGAP2, CDK5R1, CTNNB1, YPEL3, SPRY4, ARHGAP25, FARP1, ATP6V1C1, NEDD4, PAICS, ZNF148, DDX18, CXADR, NSD2, SDAD1, TUBGCP5, GNB1, LNX1, ARF3,
CEMIP2, SLC19A1, DDR1, TM9SF3, ATRX, CNOT7, USP48, TCEAL4, SHROOM1, ADIPOR1, MORF4L1, KRT8, KCNC4, SNX12, MLLT6, MCUR1, TLE3, RUVBL1, AFF2, SEMA3A, EPOP, FZD6, ACTN1, HNRNPK, TPCN1,
KIF4A, TFCP2L1, ABCA2, NSMCE2, SPRTN, SH3BP1, BNC1, TFAP2A, COG2, ATP5ME, IFNGR2, INPP5B, SLCO3A1, INSR, SEMA3B, NGRN, ATP6V1G1, NDFIP1, MAPK14, SERPINB6, PABPC1, UXS1, SLC71A1, AQP4, MRFAP1L1,
GUK1, RARG, ACADM, PIK3R1, BCHE, PDS5A, RPL39L, PLS3, RASAL2, ARHGAP11A, ARL4C, UBE2T, HNRNPAB, POLR2B, PPP2CA, PIAS1, MGAT4A, APCDD1, IPO8, RHNO1, BLOC1S5, FZD10, YES1, PHACTR4, ZMYM4,
EFNA1, TSNAX, HOXB13, NR3C1, ADCY6, SMARCA1, TMEM245, GALNT1, SOX4, GRHPR, PCNX1, RPTOR, HAS3, IFNAR2, PNPT1, SFPQ, TDRP, KARS1, CAPN2, CDC42BPG, UBAP2L, RCOR3, PCGF3, MRPL50, SLBP,
GTF2H5, RAD21, FAM50B, PPP1R16A, FAT2, SERPINI1, LYRM4, CDK17, ITGA4, TSPAN15, GPR39, SIN3A, CD276, TMEM256, TNS2, METTL9, MNS1, TNRC6B, CHTOP, DNAJB12, NELFA, S100PBP, NETO2, ST20-MTHFS, OBSCN,
SEMA4B, SEC14L2, TRIM47, SETD1A, FKBP3, GPR141, CHD3, RNF150, NDUFV2, DHX57, NCAPD2, CFH, ADRA2C, FARS2, MEX3B, MST1R, NAB1, NVL, PACRGL, CTPS2, SEPTIN2, DCSTAMP, FGD4, SETD2, ACTG1,
PTPRK, SHANK3, JADE2, GSTT2B, VWDE, RNF145, ARMC1, NTN1, CAPZB, IRX5, DAG1, S1PR3, SYT16, SPPL2A, SQOR, C12orf75, DOCK10, FBXO5, SQLE, CKAP4, NEMP1, MLPH, ACVR2B, DUT, PLCL2,
DPY30, RFT1, CEP43, NKIRAS1, PRAG1, RAPH1, ANAPC7, TAF5L, EHMT1, PNPLA4, NFATC1, FARP2, DUS2, SYT12, ZNF365, HDX, SEC62, NCOA1, LSM2, TOMM5, LARGE2, TRIP12, FOXN3, NRP1, AMMECR1,
KIF26A, GALNT3, ITPRID2, C14orf119, ZCCHC14, BMP1, SEC11A, PRP4K, KIF23, EYA1, ERBB2, WDR70, ADIRF, KCNF1, ZBTB16, GOLM1, SMCHD1, PLEKHA3, VAV3, DCAF12, BHLHE40, GLCE, SPRED1, ST3GAL5, AZIN1,
EDARADD, DIS3L2, NCOA2, PLXND1, RPRD1A, SLIT2, P3H4, AIDA, PI4K2B, CSGALNACT1, FAM229B, ZNF732, PSME3IP1, CAMKK1, REEP3, SAA2, PRKD3, KCNH8, CXCL10, SMIM3, CNIH4, RNF43, PIM3, KLRC4-KLRK1, ITGA2,
FBXO28, TAB2, GPR137B, TONSL, DHCR24, MAP4K3, COL16A1, COL6A3, FOXF2, SOX13, ATAD2, RHOV, KRT81, NDUFAF2, ZNF93, UTP25, DEK, ARFGEF1, ADORA2B, XPO5, GRB7, LFNG, MSL3, CRTAC1, FGFBP1,
DDX19B, SESTD1, STIM2, HOMER1, RYK, TNFAIP2, ACTR3, NOL7, RAB4A, ATXN7L3B, DLG5, MRFAP1, PIP5K1C, UBE2E3, NEO1, TXNDC16, PTX3, EFR3A, CDC14A, RGS2, HMGCLL1, RANBP9, PKIB, FKBP5, VANGL1,
PLEKHA6, PPP1R14C, ARHGEF16, ARPC5, ZNF644, RBX1, CDC42SE2, SERPINA1, PHLPP1, ADGRG1, SNRNP48, OCIAD1, VAPA, UNG, SMIM20, ADAM19, HACD2, COX15, PPP2R5A, THRA, NUMB, ITGB6, CFAP251, SF3B6, AHCTF1,
CENPF, PER1, RAB43, MRPS35, WDR1, HMCES, ETS2, BAZ2B, SMYD2, HPS6, TMEM14B, ODF2, PRSS12, ZDHHC7, NCAPG, SNRPN, NAV2, HIVEP1, UBE2R2, TMEM14C, EFHD2, ZDHHC4, RFWD3, TRAF5, DCAF13,
B3GNT5, ASAP3, SNRPE, SLC25A18, MAN2B2, SLC27A6, CRYBG1, SIRT5, SERPINA6, NTAN1, FRMD3, TMSB4X, CCT2, MCIDAS, PPP3R1, BLTP2, DPP8, SUV39H2, SHLD2, TXNDC17, SLC16A1, MAPK4, ZBED11, EPPK1, SIGMAR1,
GGH, PSME4, DCAF16, FYB1, OLFML1, COPRS, LRFN1, TLR4, NPTN, BRCC3, DICER1, CRIP2, ZC3H14, RCAN2, NIPAL4, JARID2, ID3, SLAIN2, MAP3K1, EIF2B1, RAD23B, CYTH1, ARID1B, FUT8, PKP2,
CMTM8, AQR, EFHC2, USP34, C1orf35, NDUFS1, SLC44A1, EOMES, RAB27B, SOCS6, ZBTB4, LYPLAL1, RAB28, BMPR2, UBTF, STX18, UGCG, CEP55, CHN1, SDCBP, PGM2, PPP1R8, DMD, FOXQ1, OXR1,
CLOCK, FOXC2, FERMT2, PDPR, TGFBR2, ZNF704, SLC35B2, SMIM13, CSF2, EVI2B, HEATR1, PSMG4, BEGAIN, WASHC4, SYNGR2, LOXL2, POLDIP2, KRT86, HDAC2, SIX3, MAPK1, CCND1, ZWILCH, VDR, VPS35,
GCN1, PHF19, PRMT2IP, SERINC2, SNX30, IARS2, IGF2R, YY1AP1, NUP133, TIMMDC1, NEGR1, NXT2, SCD5, CORO1C, ARF1, UBE2Q2, APPL1, BCL7C, GLMN, CDCP1, KLF7, RIN2, KANK2, RBPJ, FAM20C,
VPS33A, WTAP, CNOT2, TACC1, OGDHL, NPR2, C5orf15, EFL1, FBXL5, CC2D2A, JRK, TENM2, SLC39A10, EP300, SERTAD4, DHX15, SNRPF, GAS1, FGL1, GPAM, KRT85, CYRIB, YOD1, MBD5, PTRH2,
EIF4G3, LEPROT, CCSER1, CTDSP1, LARGE1, PLEKHA5, PIK3C2G, VKORC1, SLC6A15, MRPS18B, NAP1L2, GLOD4, ENAH, ZMYND11, MYO18A, TOMM20, TPRG1L, GABARAP, FAM184A, IL27RA, TP63, VAT1, CYFIP1, ZNRF3, KPNA2,
BCL11A, ZHX1, PTGER2, RNF182, ECHS1, CEP170, CIAPIN1, FBXL16, FOXJ3, ZC3H11A, WDR26, ARL6IP5, MEAK7, CXorf49B, TENT4A, CCT5, S100A13, REST, NUDCD2, NAB2, TFEB, PRC1, GNG10, CHML, EMP2,
PTGFRN, PIGG, FNDC10, CLASP2, CDYL, SUMO2, ADAM12, CDCA2, PRPF38B, ABR, YWHAZ, RPL36AL, SPATA31A6, WASHC5, BRIP1, ASXL2, KRT23, DCBLD2, POLR2K, SMARCAD1, MIX23, PTHLH, PPP3CB, CAMK2N1, PPFIA2,
TIPE3, NEK2, DIS3L, ANP32A, FTO, WDFY1, TCF7L2, RECQL, MYB, DEPP1, HJURP, ARID4B, TDRD5, REPS2, CTTNBP2, SNUPN, COL7A1, RNF4, UBE2D2, GSK3B, ZMAT2, ZFP36L2, SYK, SHISA2, ITGB8,
RADX, PPP1R12A, NUCKS1, SON, FCF1, HEXA, TRAF7, ATXN1, MYPN, POLR1A, PCDHAC2, MLLT10, M6PR, TSKU, SLC31A2, MRTFB, MIDEAS, CHD1L, GRK4, MAEA, PTGR3, RYR1, RNF122, SUCLG2, BPNT2,
MAP3K20, PBX2, BIN1, ECI2, MYL7, ZNF281, CELSR2, ACOD1, LRPPRC, DENND10, PTPRG, OSGEPL1, PCDHB11, PPTC7, ARID1A, ANAPC4, MED28, TIAM1, IL17RE, EMP3, ZNF706, IFI16, LAPTM4A, ENY2, ITGB1,
CTDSPL, TPM2, ERC1, SCCPDH, FNDC3B, TMEM165, SRP9, SPEG, SLC25A39, ALPK2, CNTNAP3, SORT1, EPHB2, GJB5, MAML2, KANSL1, FDPS, CHRNA9, COX4I1, MYH10, CSDE1, TXNDC12, MAGI3, SLC24A3, PRKD1,
VNN1, ZNF362, LRRC8A, PWWP3B, SEPTIN6, KCTD8, CCDC68, DST, KLHL5, ECPAS, EID1, ITGAV

Gene set: GSE171572_3_v_4_tp53_human
mcf10a p53 ko mock tp53 ( / ) untreated cell line catalog # sigma aldrich (catalog clls1045) cells vs mcf10a pten ko mmc ( / ) 0.5 mm methyl methanesulfonate 3 hours cell line catalog # sigma aldrich (catalog clls1046) cells (RummaGEO, )
Study: GSE171572
Link: https://rummageo.com/term-search?q=GSE171572
